# Mdmx Acts Pervasive Preleukemic-To-Acute GSE164838 2

Organism: Mus musculus
Source: Enrichr library RNAseq Automatic GEO Signatures Mouse
Set type: genes differentially expressed between conditions of a GEO RNA-seq study

Up-regulated or higher (250):
1700123O20Rik, 1810055G02Rik, A630095N17Rik, Abcd2, Abtb1, Adgrg3, Adhfe1, Agpat2, Agps, Ahsg, Alas1, Amdhd2, Angptl8, Anxa2, Anxa3, Ap3s1, App, Arhgap45, Arhgdib, Arln, Arpc1b, Arrb2, Arsb, Atad2, Atp13a4,
Atp1b1, Atp2a3, Atp6ap2, Atp8b4, B3gnt5, BC049762, Camp, Card19, Cask, Ccdc125, Ccdc162, Ccno, Cd276, Cd63, Cd69, Cd9, Cdkn2d, Cebpa, Cemip2, Ces1d, Chst12, Cited2, Cklf, Cldn15, Clec12a,
Clec4e, Clu, Cmtm7, Cnn2, Cpne2, Cpne3, Crip1, Csf3r, Csgalnact2, Cst7, Scp2, Ctsg, Cyp2c23, Cyrib, Dgat1, Dgkg, Dhrs3, Dnmt3l, Dock9, Dok2, Dstn, Ecm1, Elane, Emilin2, Emp3,
Eno1, Ero1a, Ethe1, Fah, Fam107b, Fam110d, Far2, Fbln1, Fcer1g, Fcgr3, Fgl2, Flot2, Flt1, Fxyd5, Galns, Gbe1, Gfi1, Ggta1, Glrx, Gm12314, GM28048, Gm7972, Gng5, Gpi1, Gpr15,
Gpr161, Gpsm3, Grk2, Gstm1, Gsr, Gyg1, Gys1, Hacd2, Hcst, Hexb, Hif1a, Hmgn2, Hp, Hsd17b1, Dap, Ifngr1, Il17re, Impa2, Impdh1, Irak3, Irf2bp2, Itm2b, Lair1, Lamtor4, Lcn4,
Ldhc, Limd2, Lims1, Litaf, Lta4h, Lypd6, Lypd6b, Map3k15, Mapkapk3, Marcks, Mcee, Mcpt8, Mettl9, Mgam, Mgat5, Mgst1, Mgst2, Mpo, Ms4a3, Msantd3, Mag, Mtmr3, Myh9, Myl12b, Mylip,
Myo1f, Napsa, Ncam1, Ncf4, Ndrg2, Neurl1a, Ngp, Nkg7, Nucb2, Pbxip1, Pcgf5, Pdlim7, Pecam1, Pgd, Pglyrp1, Pigx, Pilra, Plaur, Plekha2, Plin3, Pnkp, Pnp, Pomgnt2, Ppm1h, Ppp1r42,
Prdx5, Prps1l1, Prss57, Cap1, Prtn3, Pstpip1, Ptch2, Rab27a, Rab6a, Rac2, Rasgrp2, Rbms1, Rcsd1, Rflnb, Rgcc, Rhou, Rnase10, Rnaseh2c, Rnaset2a, Rnf130, Rnf166, RP24-160I20.1, Rsbn1, S100a1, S100a11,
S100a13, S100a8, Schip1, Scn4b, Septin1, Serpinb1a, Serpine2, Sgms2, Spp1, Sh3bgrl3, Sipa1l1, Six1, Slc16a3, Slc28a2, Slc39a11, Sp100, Spns3, Sptbn1, Sqor, Srgn, Sri, Strn, Sytl1, Tbc1d10c, Tbc1d9b,
Tesc, Tfpi2, Thbs1, Tmed3, Tmem215, Tmem248, Tmem273, Tmem43, Tmsb4x, Tmx4, Tnfrsf21, Tnfrsf26, Tnrc18, Trappc2l, Trem3, Trf, Triobp, Tshr, Tspo, Tst, Ubxn11, Ugt8a, Vcam1, Xlr4a, Xpc

Down-regulated or lower (250):
2310033P09Rik, Abi2, Acy1, Adgrl4, Adk, Adrb2, Prg3, Akap17b, Akr1c19, Alad, Anpep, Apbb1, Aplp2, Apoe, Aqp9, Arhgap29, Asb17, Asph, Bcl11a, Bcl6b, Bdh2, Bex3, Bex4, Bpifb5, Btaf1,
Btk, Bysl, C1qbp, C1qtnf12, Ca1, Camsap2, Capg, Casp3, Cavin2, Ccdc86, Ccdc92, Ccl19, Ccl19-ps4, Cd14, Cd180, Cd2ap, Cd300a, Cd53, Cd82, Cd86, Cdc42ep5, Ces2g, Cluh, Coa5, Col11a2,
CR974586.5, Crisp2, Ctsl, Cx3cl1, Cyp4v3, Ddx4, Deptor, Ehd3, Elp3, Emg1, Ephx2, Epor, Ermap, Fam135a, Fgd2, Fut8, Fyb1, Gabarapl1, Gata1, Gbp11, Gbp3, Gbp7, Gdf3, Gfer, Gm10039,
Gm10384, Gm15442, GM20390, Gm38392, Gm4366, Gm4631, Gm8355, Gm8730, Gm9625, Gpc4, Grb10, Grk3, Grm1, Hacd4, Heatr3, Heg1, Hmgn1, Hnmt, Hspd1, Hspe1, Ifi44, Ifrd2, Iigp1, Iigp1c, Il1rl1,
Ipo4, Irgm2, Itsn1, Kcne3, Kel, Khk, Klf1, Klrk1, Krt80, Lap3, Ldhb, Leprot, Lgals1, Lhpp, Lrrc49, Lst1, Mamdc2, Map1b, Mast4, Matk, Mef2c, Mettl1, Mllt3, Mns1, Mob3b,
Mrpl50, Mrps28, Ms4a4c, Ms4a6b, Ms4a6c, Mt1, Mtcl2, Mthfd1, Muc13, Myadml2, Myh10, Myo15a, Myo1d, Nadk2, Nckap1l, Ncr1, Ncs1, Ndn, Ndufaf4, Nfam1, Nlrc5, Nlrp10, Nlrx1, Noc2l, Nolc1,
Nop2, Nphs2, Npm1, Nptxr, Nsun5, Oas1g, Oat, Oosp2, P2ry14, P3h3, Paqr9, Pbx1, Pdzd4, Pfkm, Phactr1, Phf11b, Phf24, Phlda2, Pkig, Plpp1, Plxnc1, Pno1, Ppa1, Prdx4, Prelid2,
Prg2, Prob1, Prxl2a, Pth1r, Ptprc, Pwp2, Rad9b, Ralgps2, Rbms2, Rcn3, Rassf4, Rnase6, Rps14, Rps9, Rrp9, Rsad2, Ryk, Scd1, Serinc3, Serpinf1, Sfrp4, Sfxn2, Shank3, Shisa8, Shroom4,
Slc18a2, Slc18b1, Slc19a1, Slc25a12, Slc25a38, Slc26a1, Slc35e2, Slc38a5, Slc41a3, Slc66a2, Slc6a13, Smim1, Smim8, Socs2, Sox6, Spata9, Spats2, Sphk1, Spire1, Spon2, Stac2, Tasl, Tbxas1, Tfec, Tgfb2,
Tgfbr3, Tgtp1, Tgtp2, Tmem147, Tnfrsf13b, Tom1l1, Traf5, Trim30b, Trim30c, Trim30d, Tspan33, Tspan8, Txnrd2, Uaca, Ube2l6, Ugcg, Utp14a, Vamp5, Washc4, Wdfy3, Wdr12, Wdr4, Wfikkn1, Xcl1, Zfp267

Study: GSE164838
